Organism: Homo sapiens
Source: Harmonizome dataset CM4AI KOLF21J CRISPRi Gene Perturbation Atlas
Set type: gene perturbation
Association: gene-gene perturbation associations by differential expression of gene A following perturbation of gene B
Measurement: gene expression by RNA-seq

Increased expression (232):
DKK1, PRPH2, LTB4R, DUSP9, GADL1, SLC17A8, KCTD4, LRRTM2, FLI1, KCNG2, PRR4, NWD1, BCAS1, ARHGEF38, UMOD, KCTD11, CA10, CLDN16, TMEM184A, SHISA8, FGF16, B3GNT8, ADCY2, IRX1, LIPH,
INHBB, SKOR2, MYBPHL, BTN3A3, FGF20, SLC6A3, TEX36, SCN2A, TM4SF20, RUNDC3A, ACTG2, DCAF4L1, AKAP14, PDYN, SOX14, DDR2, TPPP, PODNL1, RPEL1, GRIN2C, GPATCH3, GNG13, GPR183, MOGAT3, RGPD4,
FSCN3, CA1, UQCRHL, FETUB, XCL1, HSD3B7, TUBB1, ARHGAP30, C12orf42, CATSPERT, MYORG, MGAM, SPI1, FIMP1, FMO1, SLC2A9, NEURL3, BDKRB1, GC, PARVG, SMIM40, PLAAT4, TMEM278, TEX53, LY6L,
IHO1, STPG3, NFILZ, ALKAL1, AJM1, ANKRD40CL, G6PC1, LRRC71, ARHGAP15, GJD2, ATP13A5, DDX43, HBA2, ARHGDIB, TSSK4, ZNF582, FER1L6, FOXL1, GPR75, SIX1, PCDHA8, PCDHA9, SPDYE17, SCN7A, RUNX3,
ADGRG1, OR2A12, CXCL14, TMEM233, TMEM235, TSGA10IP, LOC122394732, UPK3B, SEZ6L, HSD17B13, TSLP, CDHR4, TPSG1, KLF4, WFDC2, SLC47A2, SLC6A13, MRLN, IGFBP7, GNG8, CASS4, ALAS2, FBXO39, APBB1IP, PCDHGB4,
TFAP2A, NACA2, TRIM58, RSPH10B, AGAP2, SIGLEC15, SLC38A8, TCAP, MYADML2, RIN1, SYT5, EVI2A, RASL11A, LY96, IL1B, SLC22A24, FBXO47, ZFP92, FBXL22, IGF2, UTS2R, PRR35, IL12A, UPP2, ASAH2,
CD86, DISP2, BIN2, ACAN, OR14A2, ZNF319, IL33, C17orf78, TNMD, GALNT5, NLRP6, MRGPRX3, CYGB, LEP, NOS2, SLITRK1, ADGRF5, EPX, SLC24A5, PRR15L, ALOX5AP, MGRN1, LAMA3, HLA-DRA, CNN2,
RARG, KIF19, GPA33, ELL2, PPCDC, CYP1B1, FAHD2B, CADM1, TMPRSS5, BAIAP3, PDE11A, PLAC8, LY6G5C, UNK, DUSP8, NAGA, FAH, SOS1, COL21A1, MT1X, SLC71A1, CNOT1, CLDN4, SH2D3A, DENND4A,
NCOA7, RBSN, CDX4, RRAGA, RNF217, CD47, TMEM38B, RTEL1, COX6A1, SUCLA2, WDR89, RSRC2, TICRR, GLYATL1, AP3D1, SYNE1, FAM193A, PLEKHO2, OSBP, HECTD1, EYA1, TAGLN, FKBP11, MT1G, ANAPC5,
GALNT17, ZNF468, AKNA, PCNX1, HSPBP1, TRMT6, CLDN12

Decreased expression (101):
ULK3, CCDC106, CCDC22, SLC2A4, COMMD5, ZNF263, PLCB2, THSD7A, AFF4, LRTM1, ZNF285, ELL3, GRM2, CLEC2L, SLC7A14, ALG10, PPP1R3D, TIMP4, MKX, QRFPR, BTBD6, ELFN2, SCART1, SLC49A3, CIDEB,
FAM178B, ZFP28, ARHGDIG, CRTC2, HYAL1, ZXDB, GAB3, SCT, COMMD3, DIS3, C3orf18, PDCL2, DUSP28, SSUH2, PCDHAC1, CPN1, DDX52, PRPF19, SLC6A15, FAM20A, EZH2, H2BC21, CMYA5, IL10RB, TCP11L2,
KIFAP3, MATN3, ZNF77, MALRD1, TBC1D25, MFSD2B, PPT2, PIGL, COX18, C1orf94, GFRA2, ANKMY1, PSMD7, ZNF630, REXO4, AGL, WDR73, SNTB1, CHID1, DSCC1, ARHGEF5, SLC22A17, PSPC1, IFT20, LCTL,
HSCB, PGRMC1, GLIPR2, JPH1, AKIRIN1, PANK1, DHRS3, EEIG1, CDK2, SRI, GALNT16, NOL4L, CDH7, HAP1, CHMP6, TRAF6, SPRED2, CDH3, BANP, ZSWIM3, SSX2IP, DCPS, ZNF385B, RPL21, TAF1C,
METTL8

Set: MFN2
mitofusin 2. This gene encodes a mitochondrial membrane protein that participates in mitochondrial fusion and contributes to the maintenance and operation of the mitochondrial network. This protein is involved in the regulation of vascular smooth muscle cell proliferation, and it may play a role in the pathophysiology of obesity. Mutations in this gene cause Charcot-Marie-Tooth disease type 2A2, and hereditary motor and sensory neuropathy VI, which are both disorders of the peripheral nervous system. Defects in this gene have also been associated with early-onset stroke. Two transcript variants encoding the same protein have been identified. [provided by RefSeq, Jul 2008] (NCBI Entrez Gene Database, 9927)
